Organism: Homo sapiens
Source: Harmonizome dataset CMAP Signatures of Differentially Expressed Genes for Small Molecules
Set type: small molecule perturbation
Association: gene-small molecule associations by differential expression of gene following small molecule perturbation
Measurement: gene expression by microarray

Increased expression (99):
ZNF10 DNAJB4 EED IL1RN HERPUD1 ASB1 ADGRG2 VIPR2 REM1 CACFD1 OAS2 ISG15 SLC5A3 LCP1 MLLT11 RPL10 KRT31 AKAP9 HSPH1 TSPYL2 PPID TLN2 STC1 CACYBP COQ7
CASP9 SLC26A2 L3MBTL1 TFAP4 ZNF227 SIPA1L3 ARL4C PDE11A ALOX12P2 RGS2 P4HA2 DCLK2 CEMP1 HSPA1A CD4 DNAJA1 DNAJB1 ARAP1 AMACR DIP2C ELL SEL1L SERPINH1 NFYA CHORDC1
CC2D1A TES IFI27 SLC25A37 BAG2 CCNG2 WIZ PPFIA3 IFITM1 IGFBP3 ASPHD1 ABHD3 SH3BGR FBXO40 MBNL3 HSPA6 PLAT SYNM SLC7A8 BRF2 HSP90B1 KDM4B RNF19B IFI6 HSPA5
RGS12 HMOX1 SYNC CSRP2 NAP1L2 SOX9 DNAJB2 SMC4 SLC1A4 ZNF516 RFPL2 CTBS ZNF165 HR ZNF222 MYLK ADCY7 GAD1 HSPA4L VLDLR IFIT1 FOXJ3 TUBGCP3 SLC7A11

Decreased expression (98):
ACVR2B ANKZF1 AOPEP AP3M2 ASTE1 BICRA BTBD2 BYSL CAMKMT CCDC88C CCS CD151 CD302 CEBPA CLDN9 CNNM4 CSTF3 CYP2J2 DDX31 DDX54 DUSP4 E2F8 ECHDC3 EGR3 EOGT
ERF FJX1 FKBPL FOXD1 FUT1 FZD4 GPR19 GPRC5C HAUS6 HOXC13 HPS6 ID1 ID2 IER2 IRF2BP1 JUN JUNB KBTBD4 KCNN4 KLC2 KLF10 KRI1 KRT8P12 LAMA3 LMCD1
LOC202181 MAN2B2 MCAT METTL1 MNX1 MTARC1 MYC NALF2 NAT9 NME6 NOL6 NRIP1 P2RY2 PACSIN3 PDP1 PLK2 POLR1B PRKCD PRR14L PTCD2 RABGGTA RASSF1 REPS2 RGS16 RHBDF2
RRS1 SARS2 SETD6 SHROOM2 SLC25A22 SLC38A12 SLC6A14 SMAD7 SMPD2 SOWAHC SPATA2L ST3GAL1 SYTL2 TBL1XR1 TFRC TIMM50 TMEM127 TNFRSF12A TRIM52 TSEN2 UBIAD1 ZNF768 ZXDC

Gene list: alvespimycin-6933
